# Zbed6 (DataSet_11_186)

Organism: Mus musculus
Source: KnockTF
Method: differential expression after knockdown or knockout of a transcription factor or cofactor; direction is not given

Most changed genes, in the source's order (500):
Cdkn1c, Myl2, Tcap, Mb, Fxyd6, Ca3, Myh1, Slc2a6, Slc24a3, Myh8, Mustn1, Spp1, Ptn, Cyp51, Sqle, Gpx1, Fdps, Lpl, Igfbp3, Myh4, Nsdhl, Mest, Gadd45g, Ets2, E2f2,
Prkg2, Tgm2, Hmgcs1, Gpx3, Myoz2, Lox, Ky, Ckm, Slc6a9, Dcn, Hsd17b7, Hspb6, Prickle1, Csrp2, Spg21, Srl, Angptl4, Aqp5, Fst, S100a4, Enpp1, Ckb, Aacs, Bglap2, Timp2,
Rgs16, Mvd, Actc1, Aebp1, Acat2, G0s2, Ankrd2, Scd2, Fstl1, Camk2b, Mef2c, Txnip, Col4a1, Atp6ap2, Vamp5, Prelp, Gzme, Psat1, Slc19a1, Tpm1, Dag1, Ndfip1, S100a13, Ptgis, Lmnb2,
Ramp2, Fabp3, Slc29a1, Capn6, Fez1, Pcolce2, Actg2, Aqp1, Mknk2, Slc2a1, Kcnk13, Ank, Tmod1, Chrnd, Ifitm3, Gpt2, Pold4, Hey1, Calr, Ivns1abp, Tgfb3, Serpinb6a, Egr1, Cdk5r1, Rhoc,
Art1, Alox5ap, Timp1, Gng10, Igfbp6, Myl4, Adamts4, Creld1, Fgfrl1, Cotl1, Ttn, Akr1b1, Fads2, Rbbp7, Sqstm1, Actn2, Mcpt8, Gale, Hspb8, Atp1a2, Dok3, Plcd3, Nid2, Fyco1, Slc20a2,
Plekha2, Mat2a, Tpbg, Msln, Fgf21, Tceal5, Ogn, Pcyt2, Slc7a5, Smpx, Metrn, Nupr1, Atp1a1, Lrrn1, Col4a2, Ecm1, Cdk2, Rgma, Aldh3b1, Cox7a1, Xist, Glrx, Eno3, Igfbp7, Hmox1,
Acly, Top1, Herpud1, Dbp, Popdc2, Lmnb1, Mafg, Alpk3, Il17rc, Tmem38b, Gstp2, Acta2, Pvalb, Tmem65, Maea, Stard4, Atf4, Rrad, Atad3a, Hspd1, Pdk4, Maged1, Wsb2, Flna, Insig1,
Csrp3, Aars1, Fos, Tnnt3, Ltbp3, Pgam2, Dap, Scd1, F2r, Lgmn, C1qbp, Ddc, Axl, Plk2, Nudt4, Eif5, Mcts1, Trp53inp2, Mrpl33, Chst2, Rap1gds1, Chst1, Emb, Ptpn21, Socs3,
Gdf15, Vgll2, Htra1, Birc5, Tubb2b, Hspa8, Olfm1, Pdlim5, Lrrk1, Tnni1, Serpinf1, Slco3a1, Pgd, Gja1, 6430706D22Rik, Mrpl38, Eif4b, Lynx1, Trib3, Maged2, Ppp3cb, Ankrd23, Mrpl3, Col12a1, Pomt2,
Idi1, Tpm3, Bloc1s1, Rsrc2, Btg1, S100a11, Gjb3, Pde2a, Mid1ip1, Myl1, Pcbp2, Pstpip2, Socs2, Arpc1b, Ei24, Tspo, Plk3, Notch1, Fhl1, Tom1, Cyc1, Cav1, Ypel3, Hspb7, Popdc1,
Gsta2, Rps6ka1, Atox1, Foxc2, Emp1, Acsl3, Bmi1, Nqo2, Dbf4, Tead4, Eif4g2, Mthfd2, Syngr2, Slc4a3, Alg5, Coq10b, Angptl2, Cdkn2d, Pdlim4, Rftn2, Phgdh, Ca13, Dab2, Gadd45b, Lhfpl2,
Hyal2, Gsta4, Pdlim7, Tnnt1, App, Anxa8, Hspa9, H19, Ppp1r11, Runx1, Sct, Socs5, Snn, Aatk, Ndufb7, Fads1, Osmr, Idh1, Crabp2, Alas1, Prmt5, Pde4dip, Myh2, Casq1, Dll1,
Uaca, Adcy7, Sap30, Top2a, Ppic, Zfp282, Polr2j, Asns, Scara5, Dlx3, Rai14, Wbp2, Plau, Sema3f, Elovl1, Atp6v1b2, Clptm1, Pmp22, Grwd1, Hoxc10, Adam9, Dnajc5, Lss, Soat1, Kdelr2,
Fbln2, Slc3a2, Agpat3, Plekhb1, Ap2a2, Vamp4, Shmt2, Spon2, Sh3bgrl3, Cyp1b1, Ppp1cb, Adamts2, Trim8, Nedd9, Sec61g, Actn3, Mapre1, Usp22, Eif4e2, Ppp1r9b, Vcp, Egr2, Amd2, Eef2, Map1lc3a,
Aup1, Purb, Lims2, Smg7, Grcc10, Pfkm, Eif4a1, Mybpc2, Thbs1, Apod, Oaz2, Cct6a, Hint1, Ly6e, Tfdp1, Myh7, Neu1, Fcgrt, Mgst2, Nme3, Polr2k, Atp6v0b, Rars1, Hsd17b12, Apex1,
Csf1, Ifitm2, Fads3, Bgn, Carhsp1, Ephb2, Rtn4, Gars1, Cacng1, Tmpo, Tap2, Vps28, Neo1, Fez2, Panx1, Uap1l1, Sav1, Col1a1, Itgb6, Eif5a, Cenpa, Cp, Bmp4, Bin1, Uqcrc1,
Olfml2b, Sumo3, Sec61a2, Sparc, Dusp6, Tspan32, Sec23a, Pmvk, Porcn, Tmem9, Smpdl3b, Srm, Mrps18b, Etfa, Lamb2, Nudt9, Nedd8, H13, Atp6v0a2, Ankrd1, Atf5, Mrpl9, Ssrp1, Abcf2, Yap1,
Srp14, Spop, Stk17b, Pdgfrb, Nek9, Dpp7, Pex14, Wnt10a, Pnpla2, Gnl3, Pttg1ip, Pdhb, Incenp, Gja5, Mrpl24, Abtb3, S100a1, Ppp2ca, Bmp1, Dnase1l1, Mvp, Ndufs2, Id2, Synpo2l, Nup93,
Arf3, Ube2l6, Bcl7a, Rhobtb2, Ppif, Ryr1, Gnai2, Mocs2, Rnf10, Impact, Pla1a, Gabarap, Pbk, Parp3, Capza1, Qdpr, Ppp3r1, Cstf1, Aldh3a1, Lrp4, Matr3, Rab5a, Psmd4, Kif5c, Glud1,
Mad2l1, Pdgfrl, Atp5f1a, Syvn1, Ddx5, Trap1, Fndc5, Cenpb, Cggbp1, Mrpl37, Wasl, Dbi, Zbtb35, Sec24c, Elovl6, Abhd1, Lmna, Asah1, Hexa, Fkbp4, Cav3, Poldip2, Smn1, Gtf2f2, Ctrb1
